Organism: Homo sapiens
Source: Enrichr library LINCS L1000 Chem Pert
Set type: genes differentially expressed after treatment with a drug or compound
Resource: https://clue.io/

Up-regulated or higher (60):
ADRB2, APOE, APOL1, ATF3, ATF5, BMP4, BTG2, BTG3, C3, CCNE2, CDC25A, CDKN1A, CEBPD, CFB, CLGN, CYB5R1, DDB2, DHFR, DPY19L2P2, DTL, DUSP10, DUSP6, FOSB, FTH1, FUCA1,
GLRX, GSTZ1, HDAC9, HES1, IFI27, IFI30, IFIT1, IRS2, ISG15, ITPR3, KLF4, LAMB3, LCN2, MAFF, PI3, PNP, PPIF, PRDX2, RHOB, S100A8, S100A9, SERPINB5, SFN, SIK1, SLC25A4,
SNAP25, SPON1, TCIM, TMEM100, TNFSF10, TOB1, TUBA4A, UCP2, VAMP8, WEE1

Down-regulated or lower (56):
AKAP13, ANXA6, ASNS, CDC20, CEP15, COG5, COL15A1, CREB1, CXCL12, DDIT4, DDX10, DDX3Y, DLGAP5, EIF4EBP1, ENPP2, EPRS1, FLNA, FST, GAS1, HMGCS1, HMOX1, JARID2, KIF20A, MAP4K4, MAP7,
MBP, ME1, MYO10, NEBL, NETO2, NOTCH3, NRP1, PDLIM2, PHACTR2, PLPP3, PROM1, PTTG1, PYCR1, RAB38, RIOX2, RNF130, RPS6KA2, SASH1, SCD, SCGB1D2, SCGB2A2, SLC2A3, SLC38A1, SLC39A6, SPP1,
TAGLN, TBC1D9B, TPM4, UGDH, XBP1, ZFP36L1

Set: LJP006 HS578T 24H-mitoxantrone-0.12
